Organism: Mus musculus
Source: KEA3, kinase perturbations GEO library
Content: genes that change after a single kinase is perturbed (GEO study)

Genes (343):
Helz2, Selenbp1, Fmo1, Sf3b1, Cd36, Tmt1a3, Ier3, Ddit4, Gm4076, Dusp1, Gm3150, Higd1c, Cxcl1, Tmem212, Tcf21, Pakap, Ly6c1, Tnnt2, Selenow, Fos, Srsf5, Clic5, Macf1, Dctn6, Aqp1,
Pxdn, AY036118, Dpt, Rnf167, Adgre5, AU020206, Sparcl1, H2-Q6, Aox3, Klf9, Xist, Sptbn1, Dstn, App, Aldh1a1, Col6a3, Tnni3, Igha, Zfp36, Efemp1, Mylip, Gstm2, H3f3b, Zfp871, H2-T11-ps,
Egr1, Morf4l1-ps1, Sema3g, Atp2a2, Ramp2, Ptma, Scel, Clec14a, Adamts1, Tuba1b, Wnk1, Ccn1, Scgb3a2, Irf1, Eef1a1, Gpr155, Zscan26, Tjp1, 2900001G08Rik, Myl9, Neat1, Amotl2, Errfi1, Txnip, Csrp3,
Hsd11b1, Fendrr, Tnnc1, BC094435, Nedd4, Tmem100, 6820431F20Rik, 6230424C14Rik, Arf1, Ephx1, Rbms1, Nr4a1, Pxdc1, Thbd, Cald1, Mxra8, Serping1, Erdr1x, Synm, Gata2, Pacsin2, LOC100504120, Rsrp1, AA409587, Drc12,
Srrm2, Xdh, Igkv6-23, Fzd4, Crlf3, Pon1, Aldh1a2, Cyb5a, 2900054C01Rik, Nr1d1, Gimap8, Msn, Cbr2, Caskin2, Ifitm2, Rpl4, Pabpn1, Eif4a2, Lrp4, Gsta3, Emp2, Tspan13, Tcim, Pdzd2, Slc16a11,
Flna, Tek, Zbtb16, Limch1, Foxf1, Calcrl, Cfap141, Adrb2, H2-L, Myl4, Tmcc2, Vegfc, Id1, Acer2, Gpm6a, Nisch, Ybx1, Tcap, Itm2b, Myl7, Sox17, Nelfa, Sp3, Igfbp6, Snrk,
Nrp1, Cdh11, Hectd1, Smurf2, Cckar, Icam1, Laptm4a, Bmp6, Cd47, Hpgd, Bvht, Crim1, Ms4a4d, Dennd2b, Cyp2f2, C78339, Ltbp4, Efnb1, Notch1, Grem2, Gstm1, Klf2, Tmt1a2, Cd9, Cav1,
Vwf, H2-K1, Cavin2, Krt80, Adgrf5, Cyyr1, Mat2a, Ushbp1, Malat1, Gm19313, Rbm39, 9930031P18Rik, F2r, 9630010G10Rik, Timp3, Cat, Plagl1, Gm3579, Tppp3, Gdpd3, Kdr, Ptprm, Cd81, Card10, Klf7,
Clk1, Scn7a, Tns3, Hnrnpu, Klf4, Pcbp1, Rheb, Aox1, Lsm14a, Esam, Cnn1, Chchd10, Junb, Sox18, LHFP, Vcl, Ogn, Pabpc1, H2-Q7, Sqstm1, Foxa1, Ckmt2, Pcolce2, Sptan1, Sema3c,
Arrdc3, Irs1, Atp5f1b, Prickle2, Phlpp1, Myoz2, H2bc22, Sertad2, Prx, Cxcl2, Fmo2, Dusp6, 3930401B19Rik, Vegfa, Reck, 1200016E24RIK, Gsta4, Alas1, Cyp2a5, Col13a1, Pkd2, Dbp, Cldn5, Pgrmc1, Myh10,
Kmt2e, Ddx3x, Ak7, Gabrp, Ccnl1, Hmcn1, Btg2, Myh14, Cav2, Por, Scgb1a1, Aldh6a1, Csde1, Hspa1b, Adh1, Ptprb, Cyp4b1, Tspan4, Mbnl2, Fat1, Slc43a3, Ehd4, Gucy1a1, Mgst1, Luc7l3,
Myh6, Scgb3a1, Cyp2b10, 1200015M12Rik, E430024C06RIK, Ccn2, Dynlrb2, Id4, Actb, Egfl7, Depp1, Rpl14-ps1, AI956758, Serinc1, LOC100505088, Cyp2s1, Slc3a2, Shank3, Elovl5, Csrp1, Tgfbr3, Nfkbia, Col6a2, Lyve1, Acvrl1,
B2m, GM20309, Hp, Rapgef2, Zmynd11, Jun, Zfp36l1, Fmo3, Tmt1a, Zbtb20, Fhl1, Igfbp5, Clic4, Igfbp2, Epas1, Pmp22, Actc1, Myh11, Tmem87a, Ubl3, Plpp3, Dock9, Bmp4, Smad6, Lratd2,
Ly6a, Dcn, Tns1, Prdx6, Scnn1g, Slco2a1, Cd24a, A430108E01RIK, Lims2, Bmpr2, Uba52, D19Ertd409e, Ldhb, Ier2, Ppp2r1a, Akap12, Cfap126, Cemip2

Set: BMPR2 DOMINANT NEGATIVE MUTATION BMPR2DELX4MOUSE GSE5255 SAMPLE 1727
